# 4EGI-1_C32

Organism: Homo sapiens
Source: Harmonizome dataset Tahoe Therapeutics Tahoe 100M Perturbation Atlas
Set type: drug perturbation
Association: gene-drug perturbation associations by differential expression of gene following drug perturbation
Measurement: gene expression by RNA-seq

4EGI-1 perturbation in C32 cell line (Tahoe Therapeutics)

Increased expression (100):
- FN1 (fibronectin 1)
- GBE1 (1,4-alpha-glucan branching enzyme 1)
- MAGI2 (membrane associated guanylate kinase, WW and PDZ domain containing 2)
- ACTG1 (actin gamma 1)
- NAV2 (neuron navigator 2)
- EEF2 (eukaryotic translation elongation factor 2)
- ZSWIM6 (zinc finger SWIM-type containing 6)
- FMN1 (formin 1)
- INTS6 (integrator complex subunit 6)
- NPAS2 (neuronal PAS domain protein 2)
- ITPR1 (inositol 1,4,5-trisphosphate receptor type 1)
- LRRC23 (leucine rich repeat containing 23)
- HIVEP2 (HIVEP zinc finger 2)
- MDGA2 (MAM domain containing glycosylphosphatidylinositol anchor 2)
- APP (amyloid beta precursor protein)
- PFKFB4 (6-phosphofructo-2-kinase/fructose-2,6-biphosphatase 4)
- SLC9A1 (solute carrier family 9 member A1)
- CUX1 (cut like homeobox 1)
- ABTB2 (ankyrin repeat and BTB domain containing 2)
- BACE2 (beta-secretase 2)
- MYO1E (myosin IE)
- ANO6 (anoctamin 6)
- TLE4 (TLE family member 4, transcriptional corepressor)
- ACTN1 (actinin alpha 1)
- TBC1D22A (TBC1 domain family member 22A)
- EXOC4 (exocyst complex component 4)
- SPTAN1 (spectrin alpha, non-erythrocytic 1)
- CEMIP2 (cell migration inducing hyaluronidase 2)
- RERE (arginine-glutamic acid dipeptide repeats)
- VCL (vinculin)
- SEMA4A (semaphorin 4A)
- SHISA5 (shisa family member 5)
- UTRN (utrophin)
- PRKCE (protein kinase C epsilon)
- GPC6 (glypican 6)
- EFCAB13 (EF-hand calcium binding domain 13)
- SECISBP2 (SECIS binding protein 2)
- EGR1 (early growth response 1)
- SQSTM1 (sequestosome 1)
- PDLIM5 (PDZ and LIM domain 5)
- DST (dystonin)
- SETBP1 (SET binding protein 1)
- SEPTIN9 (septin 9)
- KDM3B (lysine demethylase 3B)
- ADORA1 (adenosine A1 receptor)
- MCL1 (MCL1 apoptosis regulator, BCL2 family member)
- PALM2AKAP2 (PALM2 and AKAP2 fusion)
- NPM1 (nucleophosmin 1)
- EHBP1 (EH domain binding protein 1)
- SPTBN1 (spectrin beta, non-erythrocytic 1)
- SEMA5A (semaphorin 5A)
- GOLGB1 (golgin B1)
- NAV1 (neuron navigator 1)
- ORAI2 (ORAI calcium release-activated calcium modulator 2)
- PTPRM (protein tyrosine phosphatase receptor type M)
- ARFGAP3 (ARF GTPase activating protein 3)
- SPSB1 (splA/ryanodine receptor domain and SOCS box containing 1)
- LRMDA (leucine rich melanocyte differentiation associated)
- NEDD4L (NEDD4 like E3 ubiquitin protein ligase)
- PACSIN2 (protein kinase C and casein kinase substrate in neurons 2)
- EIF4H (eukaryotic translation initiation factor 4H)
- HMGA2 (high mobility group AT-hook 2)
- METTL2B (methyltransferase 2B, tRNA N3-cytidine)
- DENND1A (DENN domain containing 1A)
- ASAP1 (ArfGAP with SH3 domain, ankyrin repeat and PH domain 1)
- ICAM1 (intercellular adhesion molecule 1)
- MICAL3 (microtubule associated monooxygenase, calponin and LIM domain containing 3)
- SAMD4A (sterile alpha motif domain containing 4A)
- MYO9A (myosin IXA)
- TNRC6B (trinucleotide repeat containing adaptor 6B)
- CCDC138 (coiled-coil domain containing 138)
- SLC5A3 (solute carrier family 5 member 3)
- USP34 (ubiquitin specific peptidase 34)
- AEBP2 (AE binding protein 2)
- ST3GAL1 (ST3 beta-galactoside alpha-2,3-sialyltransferase 1)
- RASA3 (RAS p21 protein activator 3)
- RNASE12 (ribonuclease A family member 12 (inactive))
- TIAM2 (TIAM Rac1 associated GEF 2)
- MBD5 (methyl-CpG binding domain protein 5)
- FOS (Fos proto-oncogene, AP-1 transcription factor subunit)
- ABL2 (ABL proto-oncogene 2, non-receptor tyrosine kinase)
- VPS13B (vacuolar protein sorting 13 homolog B)
- PAX3 (paired box 3)
- RALY (RALY heterogeneous nuclear ribonucleoprotein)
- CPED1 (cadherin like and PC-esterase domain containing 1)
- PIK3R3 (phosphoinositide-3-kinase regulatory subunit 3)
- SKI (SKI proto-oncogene)
- ASPM (assembly factor for spindle microtubules)
- GPATCH2L (G-patch domain containing 2 like)
- PDE10A (phosphodiesterase 10A)
- PILRA (paired immunoglobin like type 2 receptor alpha)
- SOX13 (SRY-box transcription factor 13)
- FOSB (FosB proto-oncogene, AP-1 transcription factor subunit)
- ASH1L (ASH1 like histone lysine methyltransferase)
- TEX14 (testis expressed 14, intercellular bridge forming factor)
- STAT1 (signal transducer and activator of transcription 1)
- NR4A1 (nuclear receptor subfamily 4 group A member 1)
- NUFIP2 (nuclear FMR1 interacting protein 2)
- COMMD10 (COMM domain containing 10)
- AKAP9 (A-kinase anchoring protein 9)

Decreased expression (100):
- SERPINE2 (serpin family E member 2)
- GAPDH (glyceraldehyde-3-phosphate dehydrogenase)
- VGF (VGF nerve growth factor inducible)
- NDRG1 (N-myc downstream regulated 1)
- NAMPT (nicotinamide phosphoribosyltransferase)
- NUCKS1 (nuclear casein kinase and cyclin dependent kinase substrate 1)
- RBPJ (recombination signal binding protein for immunoglobulin kappa J region)
- TMSB10 (thymosin beta 10)
- KMT2E (lysine methyltransferase 2E (inactive))
- ERO1A (endoplasmic reticulum oxidoreductase 1 alpha)
- S100A6 (S100 calcium binding protein A6)
- UBR5 (ubiquitin protein ligase E3 component n-recognin 5)
- IMMP2L (inner mitochondrial membrane peptidase subunit 2)
- SCD (stearoyl-CoA desaturase)
- PTPN12 (protein tyrosine phosphatase non-receptor type 12)
- TAGLN2 (transgelin 2)
- PDIA3 (protein disulfide isomerase family A member 3)
- IFI16 (interferon gamma inducible protein 16)
- HSPA5 (heat shock protein family A (Hsp70) member 5)
- HSP90B1 (heat shock protein 90 beta family member 1)
- DCT (dopachrome tautomerase)
- INSIG1 (insulin induced gene 1)
- CHSY1 (chondroitin sulfate synthase 1)
- HILPDA (hypoxia inducible lipid droplet associated)
- PTMA (prothymosin alpha)
- PGK1 (phosphoglycerate kinase 1)
- RNF145 (ring finger protein 145)
- LEF1 (lymphoid enhancer binding factor 1)
- NUP58 (nucleoporin 58)
- CNOT2 (CCR4-NOT transcription complex subunit 2)
- TNFRSF19 (TNF receptor superfamily member 19)
- WDR45B (WD repeat domain 45B)
- MT2A (metallothionein 2A)
- CD109 (CD109 molecule)
- PDIA4 (protein disulfide isomerase family A member 4)
- TANC2 (tetratricopeptide repeat, ankyrin repeat and coiled-coil containing 2)
- RNF24 (ring finger protein 24)
- GNAS (GNAS complex locus)
- NLGN1 (neuroligin 1)
- HIF1A (hypoxia inducible factor 1 subunit alpha)
- HLA-B (major histocompatibility complex, class I, B)
- PAFAH1B1 (platelet activating factor acetylhydrolase 1b regulatory subunit 1)
- KMT2C (lysine methyltransferase 2C)
- WSB1 (WD repeat and SOCS box containing 1)
- IGFBP5 (insulin like growth factor binding protein 5)
- ATP2B1 (ATPase plasma membrane Ca2+ transporting 1)
- FYN (FYN proto-oncogene, Src family tyrosine kinase)
- RFX7 (regulatory factor X7)
- UBE2H (ubiquitin conjugating enzyme E2 H)
- SPARC (secreted protein acidic and cysteine rich)
- RTN4 (reticulon 4)
- CD74 (CD74 molecule)
- CALD1 (caldesmon 1)
- EGLN1 (egl-9 family hypoxia inducible factor 1)
- MT1X (metallothionein 1X)
- ZNF292 (zinc finger protein 292)
- PHF21A (PHD finger protein 21A)
- UBA6 (ubiquitin like modifier activating enzyme 6)
- ACSL3 (acyl-CoA synthetase long chain family member 3)
- SETD5 (SET domain containing 5)
- NBAS (NBAS subunit of NRZ tethering complex)
- MACROD2 (mono-ADP ribosylhydrolase 2)
- KHDRBS1 (KH RNA binding domain containing, signal transduction associated 1)
- TNNC1 (troponin C1, slow skeletal and cardiac type)
- INPP4B (inositol polyphosphate-4-phosphatase type II B)
- OXR1 (oxidation resistance 1)
- KDM5B (lysine demethylase 5B)
- P4HB (prolyl 4-hydroxylase subunit beta)
- TFG (trafficking from ER to golgi regulator)
- PKM (pyruvate kinase M1/2)
- FOXJ3 (forkhead box J3)
- FOSL1 (FOS like 1, AP-1 transcription factor subunit)
- AHR (aryl hydrocarbon receptor)
- POTEF (POTE ankyrin domain family member F)
- XPO1 (exportin 1)
- CAPZA2 (capping actin protein of muscle Z-line subunit alpha 2)
- YBX1 (Y-box binding protein 1)
- COPA (coat protein complex I subunit alpha)
- MTPN (myotrophin)
- PDK3 (pyruvate dehydrogenase kinase 3)
- CYB5R3 (cytochrome b5 reductase 3)
- ITGB3 (integrin subunit beta 3)
- S100A10 (S100 calcium binding protein A10)
- VDAC1 (voltage dependent anion channel 1)
- MARCKS (myristoylated alanine rich protein kinase C substrate)
- GDF15 (growth differentiation factor 15)
- SRPK2 (SRSF protein kinase 2)
- CABIN1 (calcineurin binding protein 1)
- CDC73 (cell division cycle 73)
- CSNK1E (casein kinase 1 epsilon)
- USP3 (ubiquitin specific peptidase 3)
- MEF2A (myocyte enhancer factor 2A)
- COL1A2 (collagen type I alpha 2 chain)
- PFN1 (profilin 1)
- FMNL2 (formin like 2)
- PTMS (parathymosin)
- IFITM1 (interferon induced transmembrane protein 1)
- IFITM3 (interferon induced transmembrane protein 3)
- SLC25A36 (solute carrier family 25 member 36)
- FIP1L1 (factor interacting with PAPOLA and CPSF1)
